# Sonidegib_Hs 766T

Organism: Homo sapiens
Source: Harmonizome dataset Tahoe Therapeutics Tahoe 100M Perturbation Atlas
Set type: drug perturbation
Association: gene-drug perturbation associations by differential expression of gene following drug perturbation
Measurement: gene expression by RNA-seq

Sonidegib perturbation in Hs 766T cell line (Tahoe Therapeutics)

Increased expression (100):
- GAPDH (glyceraldehyde-3-phosphate dehydrogenase)
- IL1RAPL1 (interleukin 1 receptor accessory protein like 1)
- TIMP3 (TIMP metallopeptidase inhibitor 3)
- MYH9 (myosin heavy chain 9)
- TRIO (trio Rho guanine nucleotide exchange factor)
- CD44 (CD44 molecule (IN blood group))
- PLEC (plectin)
- LMO7 (LIM domain 7)
- MTSS1 (MTSS I-BAR domain containing 1)
- ENO1 (enolase 1)
- LOC112694756 (uncharaterized LOC112694756)
- S100A10 (S100 calcium binding protein A10)
- HSP90AB1 (heat shock protein 90 alpha family class B member 1)
- FLNB (filamin B)
- LDHA (lactate dehydrogenase A)
- B2M (beta-2-microglobulin)
- TMSB4X (thymosin beta 4 X-linked)
- MSN (moesin)
- EPB41L1 (erythrocyte membrane protein band 4.1 like 1)
- UBC (ubiquitin C)
- PGK1 (phosphoglycerate kinase 1)
- SAMD9 (sterile alpha motif domain containing 9)
- HIVEP3 (HIVEP zinc finger 3)
- FLNA (filamin A)
- NFATC2 (nuclear factor of activated T cells 2)
- IFITM1 (interferon induced transmembrane protein 1)
- MEF2A (myocyte enhancer factor 2A)
- IFI6 (interferon alpha inducible protein 6)
- KRT17 (keratin 17)
- RPL5 (ribosomal protein L5)
- EZR (ezrin)
- NCOR2 (nuclear receptor corepressor 2)
- LMNA (lamin A/C)
- MYOF (myoferlin)
- DOK5 (docking protein 5)
- CLU (clusterin)
- GNPDA1 (glucosamine-6-phosphate deaminase 1)
- KCNK1 (potassium two pore domain channel subfamily K member 1)
- ESYT2 (extended synaptotagmin 2)
- TGM2 (transglutaminase 2)
- RPL37 (ribosomal protein L37)
- IFITM3 (interferon induced transmembrane protein 3)
- SRRM2 (serine/arginine repetitive matrix 2)
- FAM107B (family with sequence similarity 107 member B)
- ITGA6 (integrin subunit alpha 6)
- MBNL2 (muscleblind like splicing regulator 2)
- MACF1 (microtubule actin crosslinking factor 1)
- NDRG1 (N-myc downstream regulated 1)
- P4HB (prolyl 4-hydroxylase subunit beta)
- KTN1 (kinectin 1)
- PKM (pyruvate kinase M1/2)
- CALR (calreticulin)
- ITGA2 (integrin subunit alpha 2)
- EXT1 (exostosin glycosyltransferase 1)
- DPYD (dihydropyrimidine dehydrogenase)
- OSMR (oncostatin M receptor)
- PSD3 (pleckstrin and Sec7 domain containing 3)
- RPS6 (ribosomal protein S6)
- RAI14 (retinoic acid induced 14)
- PTK2 (protein tyrosine kinase 2)
- FNDC3B (fibronectin type III domain containing 3B)
- RPS3 (ribosomal protein S3)
- RPL8 (ribosomal protein L8)
- AHNAK (AHNAK nucleoprotein)
- PRELID2 (PRELI domain containing 2)
- CELF1 (CUGBP Elav-like family member 1)
- CAV1 (caveolin 1)
- MYO10 (myosin X)
- FNIP1 (folliculin interacting protein 1)
- RND3 (Rho family GTPase 3)
- NRIP1 (nuclear receptor interacting protein 1)
- KRT6A (keratin 6A)
- P4HA1 (prolyl 4-hydroxylase subunit alpha 1)
- ACTN4 (actinin alpha 4)
- HSP90B1 (heat shock protein 90 beta family member 1)
- UTRN (utrophin)
- RPL21 (ribosomal protein L21)
- RPLP2 (ribosomal protein lateral stalk subunit P2)
- KMT2A (lysine methyltransferase 2A)
- KLF5 (KLF transcription factor 5)
- PPDPF (pancreatic progenitor cell differentiation and proliferation factor)
- TXNIP (thioredoxin interacting protein)
- SET (SET nuclear proto-oncogene)
- PCDH1 (protocadherin 1)
- GNAS (GNAS complex locus)
- KMT2E (lysine methyltransferase 2E (inactive))
- SULF1 (sulfatase 1)
- POTEF (POTE ankyrin domain family member F)
- DSTN (destrin, actin depolymerizing factor)
- EHF (ETS homologous factor)
- KRT14 (keratin 14)
- PYGL (glycogen phosphorylase L)
- SPINK5 (serine peptidase inhibitor Kazal type 5)
- UACA (uveal autoantigen with coiled-coil domains and ankyrin repeats)
- TPM3 (tropomyosin 3)
- LAMA5 (laminin subunit alpha 5)
- AKAP13 (A-kinase anchoring protein 13)
- GPRC5A (G protein-coupled receptor class C group 5 member A)
- MT2A (metallothionein 2A)
- SEMA3C (semaphorin 3C)

Decreased expression (100):
- CD55 (CD55 molecule (Cromer blood group))
- MAP4K4 (mitogen-activated protein kinase kinase kinase kinase 4)
- SPAG9 (sperm associated antigen 9)
- HSPA5 (heat shock protein family A (Hsp70) member 5)
- NT5C2 (5'-nucleotidase, cytosolic II)
- RIGI (RNA sensor RIG-I)
- ARL6IP1 (ARL6 interacting reticulophagy regulator 1)
- DDX60 (DExD/H-box helicase 60)
- INTS6 (integrator complex subunit 6)
- FSCN1 (fascin actin-bundling protein 1)
- CCL5 (C-C motif chemokine ligand 5)
- STC1 (stanniocalcin 1)
- MARCHF6 (membrane associated ring-CH-type finger 6)
- ELF2 (E74 like ETS transcription factor 2)
- SLMAP (sarcolemma associated protein)
- KCNMA1 (potassium calcium-activated channel subfamily M alpha 1)
- RAP1B (RAP1B, member of RAS oncogene family)
- ERC2 (ELKS/RAB6-interacting/CAST family member 2)
- EGFR (epidermal growth factor receptor)
- OGA (O-GlcNAcase)
- MMP14 (matrix metallopeptidase 14)
- VTI1A (vesicle transport through interaction with t-SNAREs 1A)
- LUZP1 (leucine zipper protein 1)
- ALCAM (activated leukocyte cell adhesion molecule)
- RAB7A (RAB7A, member RAS oncogene family)
- POLR2A (RNA polymerase II subunit A)
- CARS1 (cysteinyl-tRNA synthetase 1)
- TPT1 (tumor protein, translationally-controlled 1)
- SMARCA4 (SWI/SNF related BAF chromatin remodeling complex subunit ATPase 4)
- WNT2B (Wnt family member 2B)
- ARF1 (ARF GTPase 1)
- EGR1 (early growth response 1)
- IRAK2 (interleukin 1 receptor associated kinase 2)
- GARS1 (glycyl-tRNA synthetase 1)
- EIF4G3 (eukaryotic translation initiation factor 4 gamma 3)
- HM13 (histocompatibility minor 13)
- MDM2 (MDM2 proto-oncogene)
- ARF4 (ARF GTPase 4)
- IQCJ-SCHIP1 (IQCJ-SCHIP1 readthrough)
- QKI (QKI, KH domain containing RNA binding)
- VIM (vimentin)
- PITPNC1 (phosphatidylinositol transfer protein cytoplasmic 1)
- PMAIP1 (phorbol-12-myristate-13-acetate-induced protein 1)
- AGAP1 (ArfGAP with GTPase domain, ankyrin repeat and PH domain 1)
- UVRAG (UV radiation resistance associated)
- RAB1A (RAB1A, member RAS oncogene family)
- SLC14A1 (solute carrier family 14 member 1 (Kidd blood group))
- ANKRD11 (ankyrin repeat domain 11)
- LIFR (LIF receptor subunit alpha)
- ZFAND3 (zinc finger AN1-type containing 3)
- YME1L1 (YME1 like 1 ATPase)
- RABGEF1 (RAB guanine nucleotide exchange factor 1)
- ZMIZ1 (zinc finger MIZ-type containing 1)
- TJP1 (tight junction protein 1)
- CRK (CRK proto-oncogene, adaptor protein)
- CSNK1E (casein kinase 1 epsilon)
- EPRS1 (glutamyl-prolyl-tRNA synthetase 1)
- NR2C2 (nuclear receptor subfamily 2 group C member 2)
- PITPNB (phosphatidylinositol transfer protein beta)
- DENND2C (DENN domain containing 2C)
- WWTR1 (WW domain containing transcription regulator 1)
- RALGAPA1 (Ral GTPase activating protein catalytic subunit alpha 1)
- AFG2A (AAA ATPase AFG2A)
- UBE4A (ubiquitination factor E4A)
- CALM1 (calmodulin 1)
- SAR1A (secretion associated Ras related GTPase 1A)
- RC3H1 (ring finger and CCCH-type domains 1)
- SOD2 (superoxide dismutase 2)
- C4BPB (complement component 4 binding protein beta)
- GM2A (ganglioside GM2 activator)
- RAB10 (RAB10, member RAS oncogene family)
- SPRY4 (sprouty RTK signaling antagonist 4)
- SLC2A13 (solute carrier family 2 member 13)
- BRAF (B-Raf proto-oncogene, serine/threonine kinase)
- MARF1 (meiosis regulator and mRNA stability factor 1)
- WSB1 (WD repeat and SOCS box containing 1)
- IKBIP (IKBKB interacting protein)
- FOXK2 (forkhead box K2)
- RNF149 (ring finger protein 149)
- MPRIP (myosin phosphatase Rho interacting protein)
- ZC3HAV1 (zinc finger CCCH-type containing, antiviral 1)
- TBCK (TBC1 domain containing kinase)
- HERPUD1 (homocysteine inducible ER protein with ubiquitin like domain 1)
- CCDC47 (coiled-coil domain containing 47)
- SLC4A7 (solute carrier family 4 member 7)
- HMGB1 (high mobility group box 1)
- POU2F1 (POU class 2 homeobox 1)
- AK1 (adenylate kinase 1)
- CLTB (clathrin light chain B)
- ZFAND6 (zinc finger AN1-type containing 6)
- INPP5F (inositol polyphosphate-5-phosphatase F)
- NCOA7 (nuclear receptor coactivator 7)
- ARFGEF2 (ARF guanine nucleotide exchange factor 2)
- HYCC2 (hyccin PI4KA lipid kinase complex subunit 2)
- BMERB1 (bMERB domain containing 1)
- PJA2 (praja ring finger ubiquitin ligase 2)
- FBXO11 (F-box protein 11)
- NRCAM (neuronal cell adhesion molecule)
- SCD (stearoyl-CoA desaturase)
- SLC45A4 (solute carrier family 45 member 4)
